Gene set: 24hr omeprazole
Species: Rattus norvegicus
Database: Enrichr library TG GATES 2020
Set type: genes differentially expressed in rat or human cells and tissues after a compound
Resource: https://toxico.nibiohn.go.jp/english/

Genes (552):
Aass Abca8a Abcb1a Abcb6 Abcc2 Abcc3 Abcc4 Abcc8 Abcd3 Abhd4 Dap Acsm2 Acyp1 Acyp2 Adgrv1 Adipor2 Adprm Adrm1 Adsl Afg3l2 Agxt2 Ahctf1 Ahsa1 Akap5 Akr1b15
Akr7a3 Aldh1a1 Aldh1b1 Aldh3a1 Aldh6a1 Als2cl AMD2 Ammecr1l Angptl4 Ano7 Anxa7 Aox1 Apex1 Apmap Apoa5 Aqp8 Por Arid4a Arpp19 Arsk Asf1a Aspg Atad2 Atad3a Atp11a
Atp5if1 Atp6v1g1 Atr Atrn Atrnl1 Atxn1l Bbox1 Bbs2 Bcs1l Bhlhe40 Bmf Bub1 Bud23 C2cd2l Ca2 Ca3 Cacybp Cant1 Caprin2 Casp12 Castor2 Cavin3 Cc2d1b Cct5 Cct6a
Cct7 Cct8 Cd200 Cdo1 Cdt1 Cebpz Cenpk Cep170 Cep76 Chchd6 Cidea Cimap1b Cisd2 Cited2 Cldn25 Clec4a2 Cltb Clybl Cmtm6 Cndp1 Cnn3 Col18a1 Comtd1 Coq10a Cox17
Cpa3 Cpd Cped1 Cpt1a Crat Creg1 Creld1 Crem Cryl1 Crym Csrp1 Csrp2 Ctf1 Ctps1 Cxcl1 Cxcl13 Cyfip2 Cyp17a1 Cyp1a1 Cyp1a2 Cyp1b1 Cyp2d4 Cyp2t1 Cyp2u1 Cyp3a23-3a1
Cyp4f4 Daam1 Dcakd Dcn Ddx21 Depdc1 Dhdds Dhtkd1 Dhx9 Dpyd Dtd1 Duoxa1 Dusp1 E2f8 Ecpas Edil3 Ednra Eeig2 Eif1ax Eif4ebp1 Elapor1 Enc1 Enpp2 Entpd5 Ephx1
Erg28 Ethe1 Exph5 Extl1 Ezh2 Fads3 Fam117b Fan1 Fastkd2 Fga Fgf1 Fgf21 Fgfr3 Fmo1 Foxa3 Fyb1 Fzd1 Gaa Gadd45a Gar1 Gars1 Gart Gas5 Gas6 Gckr
Gclc Gclm Gde1 Ghrl Git2 Gldc Glrx Gls2 GM38431 GM50478 Gmnn Gnmt Gpatch4 Gpld1 Gpt2 Gpx2 Gsr Gss Gsta3 Gsta4 Gstm3 Gstm4 Gstt3 Gtf2h1 Gtf3a
Gucy1b2 Gulo H2-q7-ps1 H6pd Hdac2 Hibch Hikeshi Hltf Hmgcr Hmgn3 Hprt1 Hscb Hsdl2 Hsp90ab1 Hspb1 Hspb8 Hsph1 Htatip2 Iars1 Iars2 Id4 Ifgga2l1 Ift25 Igfals Il1r1
Ildr2 Inhba Ints6 Ipo11 Ipo4 Ipo5 Iqgap3 Jcad Kcnj15 Kdm7a Keap1 Kif21a Klhl24 Kng2 Krt18 Krt87 Kxd1 Kyat1 Kynu Lgals8 Lgsn LOC100912151 LOC102549203 LOC102551991 LOC102552343
LOC102555400 LOC501038 LOC684841 Loxl2 Lrp1 Lrp3 Lysmd2 Lyst Mafb Mafg Mafk Mal2 Mbtd1 MCHM2 Mcm4 Mcm5 Mcm6 Mcm7 Mcpt1 Mcrip2 Mdm2 Me1 Me3 Med13 Mgat4b
Mgll Mgme1 Mgst2 Mid1ip1 Mif Mims2 Mix23 Mlec Mmd2 Mrpl12 Mrpl24 Mrpl38 Mrpl49 Mrps2 Mrto4 Mt2 Mtap Mtmr7 Mturn Mybl1 Myorg Naa10 Nap1l1 Nat8 Ndc1
Ndufaf4 Nectin2 Nectin3 Nfe2l2 Nnt Nolc1 Nop56 Nploc4 Nqo1 Nr1h4 Nr1i3 Nr3c1 Nrbp2 Nrep Nrg1 Nt5c3b Nt5dc1 Numb Nup85 Nutf2 Oaf Odc1 Odf2l Olr59 Onecut1
Onecut2 Orc6 Otc Pabpc1l2a Pafah1b3 Palm2akap2 Pclaf Pcna Pcp4l1 Pctp Pelo Pex11a Phf6 Phgdh Phtf1 Pi4k2b Pip4p2 Pklr Pla2g12a Plek2 Plekhb1 Plin3 Plpp2 Plpp3 Pm20d1
Pmm1 Pold2 Rpa2 Polr3g Ppcs Ppp1r10 Ppp1r3b Prdx6-ps2 Prkab1 Prmt5 Prodh1 Prps1 Prune2 Prxl2c Psat1 Psip1 Psma1 Psma2 Psma5 Psma7 Psmb3 Psmb4 Psmb7 Psmc3 Psmc5
Psmd1 Psmd12 Psmd13 Psmd14 Psmd2 Psmd3 Psmd5 Pter Ptgis Ptgr1 Ptpn21 Ptprd Ptprf Ptprk Ptprs Ptrh1 Ptrh2 Pus1 Pxmp4 R3hdm2 Rab2b Rab30 Rangrf Rapgef4 Rb1
Rbis Rcan1 Reep6 Rex1bd Rexo2 Rfc2 Rfc4 Rgs4 Rnase4 Rnf144a Rnf144b Rnf19a Rpf2 Rprm Rrp12 Rsrp1 RT1-Ba Rt1-ec2 RT1-S3 Rtn4ip1 Rtp3 S1pr1 Samd8 Scd Sds
Sdsl Selenbp1 Serpina11 Setd4 Sez6 Shb Shcbp1 Sin3a Slc16a6 Slc17a1 Slc17a3 Slc1a4 Slc20a1 Slc22a8 Slc25a28 Slc25a48 Slc2a5 Slc34a2 Slc35e3 Slc3a2 Slc43a1 Slc48a1 Slc4a4 Slc66a3 Slc6a6
Slc6a9 Slco1a6 Slco1b2 Slco2a1 Smoc1 Snrpa1 Snx10 Snx11 Socs2 Sox17 Spc25 Spink1 Sptssa Sqor Sri Srsf4 Srxn1 Ssx2ip St13 St6gal1 Stac3 Stard13 Stard5 Stbd1 Sult1c2a
Dst Syf2 Tardbp Tars3 Tbc1d14 Tbx3 Tent5a Tfap4 Tfrc Tgfa Tgm1 Them4 Thnsl1 Thop1 Thrsp Timeless Timm10b Timm8a1 Tiparp Tirap Tkt Tm2d3 Tma16 Tmem150c Tmem259
Tmem41a Tmem97 Tnfaip8l1 Tnik Tnpo1 Tom1l2 Tomm5 Tomt Tprn Trak2 Trib3 Trim37 Trmt1 Trub1 Tsc22d1 Tsr1 Tubb5 Txn1 Txnl1 Txnrd1 Tyms U2af1l4 Ube2b Ube2i-ps4 Ube2n
Ube4b Ufd1 Ugdh Uggt1 Ugt2b1 Ugt2b34l1 Ugt2b7 Uhrf1 Ulk2 Usp14 Vegfb Vgll4 Vxn Washc4 Xtbd1 Yars1 Ybx3 Zdhhc2 Zeb2 Zfand2a Zfhx3 Zfp367 Zfp385a Zfp593 Zfp697
Znrd2 Zwint
